# K562 CYC116 10NM 24H

Organism: Homo sapiens
Source: Enrichr library Sciplex Drug Perturbation Signatures 2025
Set type: genes differentially expressed after treatment with a drug or compound
Resource: https://jaspar.elixir.no/

Up-regulated or higher (499):
ABCA3, ABHD2, ABL2, ABO, ACBD6, ACSL3, ACTG1, ACTN4, ACTR2, ADAM10, ADAMTS14, ADARB1, ADIPOR2, AFG1L, AHDC1, AHI1, AIG1, AKAP9, ALDH1A2, ANAPC5, ANKFY1, ANKLE2, ANKRD11, ANLN, ANP32A,
AP3B1, APPBP2, ARFIP1, ARHGAP11B, ARHGAP15, ARMC10, ASH1L, ASH2L, ASPM, ASXL2, ATAD2, ATF6, ATF7IP2, ATG7, ATL2, ATM, ATP11B, ATP2B4, ATP6V1E2, ATRX, BCKDHB, BICD1, BIN3, BLTP2, BMP2K,
BMPR1A, BTBD9, CACUL1, CALCR, CAMK2G, CAMKMT, CASP6, CASP9, CBX5, CCDC12, CCDC18, CCDC88A, CCDC93, CCND3, CCNT2, CD46, CD53, CD58, CDC42BPA, CDH12, CDK12, CDK19, CELF1, CENPF, CEP152,
CEP57L1, CEP85L, CERS6, CFAP97, CHD6, CHD7, CHST11, CKAP5, CLCN4, CLTC, CMIP, CMSS1, COG5, COP1, COPB2, CORO1C, COX4I1, CPED1, CPPED1, CSNK1G2, CSNK2A2, CTSB, CWC22, CYTH3, DCTN2,
DDI2, DDX1, DDX10, DDX17, DDX19A, DENND4A, DENND4C, DHRS3, DIAPH3, DIS3L2, DNAAF5, DNAJB14, DNAJC11, DNAJC17, DNASE1, DNMT1, DOCK9, DSG2, DTNBP1, DYM, DYNC2I1, E2F3, EEF1A1, EGFL7, EIF3B,
EIF3M, EIF5B, ELAPOR2, ELOF1, ENPP3, EP400, EPC1, EPRS1, EPS15, EXOC2, EXOC6, FAM117A, FAM178B, FANCD2, FARS2, FBXL20, FBXO11, FBXO42, FDPS, FIRRM, FKBP15, FKBP5, FOXJ3, FOXK1, FRRS1,
FYB1, GAB3, GABPB2, GABRG3, GALNT10, GAN, GATAD2A, GCN1, GEN1, GLG1, GNAQ, GNGT1, GOLPH3L, GPAT3, GRAP2, GSE1, GYPC, HBZ, HDDC2, HIC2, HIVEP3, HMBS, HMGCS1, HNRNPL, HNRNPM,
HS2ST1, HSDL2, HSPH1, IGF1R, IGF2BP1, IGFBP4, IL10RB, IL16, ILF2, IMMP2L, INIP, INO80D, INSIG1, IQCB1, JPT1, KAT2B, KDELR1, KDM4C, KDM5B, KIAA1958, KIF13A, KIF13B, KLHDC10, KPNA4, KPNA6,
LARP4B, LCORL, LDAH, LDLR, LMBR1, LMO2, LRRC41, LYN, MACF1, MACO1, MAN1A1, MAP3K5, MAP4, MAP7D1, MAPK1, MAPK8, MAPK8IP3, MAPRE3, MARCHF3, MARCHF8, MAX, MBNL1, MBTD1, MCM3AP, MDC1,
MED15, MED28, METAP2, MFN2, MICAL3, MLLT10, MMADHC, MOB1B, MPHOSPH9, MSH3, MSI2, MTDH, MTHFD1L, MTHFR, MTOR, MYB, MYBL2, MYCBP2, MYH10, NBAS, NBPF12, NCAPG2, NCLN, NCOA3, NEBL,
NELFCD, NFATC2IP, NFIA, NIN, NIPA1, NIPBL, NPC1, NUCB1, NUP160, NUP205, NUP98, ODF2, OLA1, OPA3, OSBPL3, OSBPL8, OSBPL9, P3H1, P4HB, PA2G4, PACS1, PAPOLA, PARD3B, PCBD2, PCDH9,
PCDHB16, PCYT1A, PDCD11, PDS5B, PDZD8, PEX14, PFDN2, PFKFB4, PHIP, PHKB, PICALM, PIEZO1, PIK3CB, PKN1, PLA2G12A, PLCB1, PLCL1, PLEKHA4, POC1B, POLE, PPARD, PPM1E, PPP2R5E, PRELID2, PRKAR1A,
PRKCA, PRKCB, PRKCI, PRKRIP1, PRPF40A, PRPSAP1, PRR16, PSMA1, PTH2R, PTP4A2, PTPRB, PUM1, RAB10, RAB12, RAB35, RAB3GAP2, RAI14, RAPGEF2, RARS1, RAVER2, RBBP5, RBBP6, RBL1, RBM23, RBPJ,
RCOR1, RCSD1, RESF1, RFX3, RHBDD1, RHOBTB3, RLF, RNF103-CHMP3, RNF121, RNF24, RNGTT, RO60, RPL31, RPL32, RPL37A, RPLP1, RPS6, RPTOR, RTTN, RYBP, SATB2, SCAF4, SCAMP1, SCD, SCFD2,
SCLT1, SCMH1, SCN9A, SEC24A, SEC61A1, SEMA4B, SERPINB9, SESN1, SET, SFMBT2, SFPQ, SFSWAP, SFXN1, SGMS1, SGO2, SIL1, SKAP2, SLC20A1, SLC25A21, SLC35E3, SLC38A1, SLC39A8, SLC40A1, SLC4A1, SMARCC2,
SMC4, SMG6, SMIM44, SMURF1, SMYD3, SNRNP200, SNX6, SOAT2, SP3, SPATS2, SPATS2L, SPC24, SPECC1, SPTBN1, SPTLC1, SREBF2, SRRM2, SSR2, SSR3, SSU72, SSX2IP, ST3GAL2, ST6GAL1, STIL, STK24,
STMN1, STRBP, STX12, STX8, STXBP5, SUB1, SUCLG1, SUGP1, SUMO2, SUPT3H, SUSD1, SYNJ2, SYTL2, SZT2, TAMM41, TAOK1, TASP1, TBC1D22A, TBC1D5, TET2, TGFBR1, THRB, TICAM1, TLE5, TMED10,
TMEM108, TMEM116, TMEM135, TMEM164, TMEM184C, TMEM267, TMEM44, TNFRSF1B, TNIP1, TOP1, TOP2A, TP53BP1, TRAF3, TRAP1, TRPS1, TTC1, TTC19, TTC3, TTL, TTLL10, TUBB4B, TXNDC12, UBAP2, UBC, UBE2D2,
UBE2E1, UBE2K, UBE2R2, UBR2, UBR4, UBXN7, UCHL5, UGGT1, UHMK1, UNK, USP22, USP6NL, VAC14, VAPA, VAV1, VCL, VDAC2, VPS13D, VRK1, VWA8, VWDE, WAC, WDHD1, WDR62, WNT5B,
WT1, WTAP, XPO6, XPO7, XPR1, YDJC, YEATS2, YME1L1, YTHDF3, ZDHHC14, ZEB2, ZFC3H1, ZFX, ZFYVE16, ZMYM2, ZMYND8, ZNF107, ZNF239, ZNF451, ZNF644, ZNF652, ZNF74, ZNF789, ZNF83

Down-regulated or lower (500):
AAK1 AARS1 ABCC5 ABHD18 ABHD3 ABL1 ACAP2 ACTN1 ACTR3 ADAMTS3 ADGRB3 ADSS2 AFF4 AFG3L2 AFTPH AGPAT3 AHCYL2 AK1 AKIRIN1 ALDH1A1 ANGPT1 ANKIB1 ANKRD13C ANKRD17 ANKRD28
ANP32B ANTXR2 AP2B1 ARAP1 ARHGAP18 ARHGAP21 ARHGAP6 ARID3A ARL15 ARL8B ATAD2B ATL3 ATP2A2 ATP5F1B ATP5F1C ATP6V0D1 ATP6V0E1 ATP6V1A ATXN2 ATXN7L1 AUH AZIN1 BARD1 BAZ1B BIRC6
BMAL2 BRAF BRCA1 BRD4 BRIP1 BUB1 BZW2 CALN1 CALR CANX CAPN2 CAPZA1 CAPZA2 CAPZB CARD8 CATSPERB CCNI CCT6A CDK13 CDK8 CENPP CEP128 CEP162 CEP350 CEP83
CERT1 CFDP1 CHCHD2 CHCHD3 CHD4 CHD9 CHKA CIZ1 CLASP1 CLASP2 CLIP1 CLIP2 CLNS1A CMPK1 CNOT4 COMMD10 CPSF7 CRADD CREBBP CRPPA CRTC3 CS CSE1L CTDSPL2 CXXC5
DAAM1 DAXX DBF4B DCP1A DCTN4 DDX6 DIAPH1 DIS3L DLG1 DLGAP4 DNAJC10 DNAJC13 DNPEP DOCK11 DSCC1 DST DUS2 DYNC1LI2 EEF1D EEF2 EIF3A EIF4G1 EIF5 ELF2 ELL2
ELP3 EMC3 ENO1 ENTR1 EP300 EPB41 EPHB6 ERCC3 ERP44 ESRRA EVL EXOSC1 EXT1 EYA3 EZH2 FAM168B FAM171A1 FANCI FANCL FBXO17 FKBP3 FLNA FNIP2 FOXP1 FRMD8
FUBP3 FYCO1 GAB2 GABRE GANAB GATA2 GDNF GEMIN5 GFOD1 GLB1 GOLGA2 GOLGA4 GPC5 GPHN GSK3B GTF2IRD1 GTF3C4 H1-10 H2AZ2 HADHA HBG2 HDAC8 HEATR5A HECTD1 HECTD4
HERC1 HIBADH HIP1 HIVEP1 HNRNPA3 HNRNPC HOMER1 HPCAL1 HPS1 HSP90AA1 HSP90AB1 HSPA5 HSPA9 HSPD1 IGF2BP2 IGF2BP3 INO80 INTS8 IREB2 ITFG2 ITGB1 JARID2 JMJD1C JMJD6 JUP
KANK2 KATNBL1 KDM3B KDM4B KHDRBS1 KIAA0319L KIF15 KIF5B KLHL18 KMT2A KNTC1 KPNA3 KRIT1 KRT18 KRT8 LAMP2 LARP4 LDHA LIN28B LIN54 LMTK2 LNPK LONP1 LONP2 LRCH1
LRIF1 LRP12 LRRFIP2 LUZP1 LYRM4 MAD1L1 MAPK14 MAPKBP1 MARK3 MBOAT7 MCAM MCF2L2 MCM7 MDH2 MDM2 MDN1 MECP2 MED13L MEIOB MEIS2 MESD MFSD11 MFSD8 MICU1 MIER1
MINDY2 MOB3A MON2 MPHOSPH10 MRPS25 MRTFA MRTO4 MTA3 MTPN MTR MYO3B MYO9B NAA15 NAA25 NARS2 NAV1 NCBP1 NCOR1 NCOR2 NDC1 NEK1 NFE2L2 NIBAN1 NIPSNAP2 NLK
NOC2L NONO NPAT NR3C1 NR6A1 NSD1 NSD2 NSRP1 NUFIP2 NUMA1 NUP107 NUP155 OGDH OGT PARN PARPBP PCSK6 PDE3B PDE8A PDIA3 PDLIM5 PDPR PFKP PHACTR4 PHF20
PHF3 PHTF2 PI4KB PIAS2 PIK3CA PITPNA PLEKHB2 PLIN4 PLOD1 PMEPA1 POGZ POLA1 POLR3E POTEF PPA1 PPHLN1 PPIA PPIG PPIL2 PPM1G PPM1H PPP2R2D PPP5C PPP6R2 PREPL
PRKAR2B PRKCSH PRKDC PROC PRPF38A PSMA5 PSMB3 PSMD2 PSMD5 PSPH PTK2 PTK2B PTPN4 PUS7 QSER1 R3HDM2 RAB11FIP1 RAB6A RABGAP1L RAD51B RBM3 RBM39 RBM6 RELN REPS1
RERE REV3L RFC2 RFX2 RFX7 RILPL1 RIPOR3 RMND1 RNF168 RNF213 RPL19 RPL27A RPL30 RPL4 RPL5 RPL7L1 RPL8 RPLP0 RPLP2 RPN2 RPS15 RPS6KA1 RPS8 RRM2 RSRC1
RTN4 RUBCN RUNX1 SARS2 SBF2 SCAF8 SCAI SCAND3 SEC62 SEPTIN11 SETD2 SETD5 SETX SFTPA2 SIPA1L1 SKP1 SLA2 SLAIN2 SLC10A7 SLC19A1 SLC25A12 SLC25A37 SLC2A1 SLC31A1 SLC33A1
SLTM SMARCA4 SMIM14 SND1 SNRNP70 SON SOS2 SOX6 SPATA17 SPRED2 SPTLC2 SRPK2 SRRM1 SRSF4 SSBP1 SSBP2 SSH2 ST8SIA6 STAG2 STAT5A STAT5B STAU2 STEAP1B STIM1 STK26
STK38 STT3A STX3 SUCLG2 SUPT16H SUSD6 TAF1 TAF12 TAF15 TAF2 TALDO1 TASOR2 TBC1D22B TBL1X TCF12 TDRD3 TFDP1 TFR2 TGFBR3 TGOLN2 THOC2 TIAM2 TIMM17A TIMP1 TMC6
TMEM230 TMEM87A TNPO2 TNPO3 TNRC18 TOGARAM1 TPR TRAK1 TRAPPC10 TRIM56 TRPC4AP TRPM7 TSC22D2 TSC22D4 TTC27 TTC28 TTC7B TUBA1B TUT7 TXK TXNIP TXNRD1 TYW1 UBAP2L UBE2E3
UBE2J2 UBE4B UBL4A UBR1 USP49 USP53 USP8 UTP20 VIRMA VMP1 VPS72 XPC YARS1 YIPF4 YTHDF2 ZCCHC14 ZCCHC7 ZFAND3 ZFPM2 ZNF106 ZNF207 ZNF318 ZNF367 ZNF496 ZSCAN5A
